Gene set: NICKEL 935 human GSE6281 sample 3481
Species: Homo sapiens
Database: Enrichr library Drug Perturbations from GEO
Study: GSE6281
Set type: genes differentially expressed after treatment with a drug or compound
Resource: http://www.ncbi.nlm.nih.gov/geo/

Up-regulated or higher (345):
CD2, RGS1, CD3E, THY1, CCN1, IL9, CSF2RB, EVI2B, MT1M, GZMK, NCKAP1L, LGALS2, SUCNR1, SELE, TNFRSF1B, PLA2G2A, C16orf54, NMI, KLRC1, UPP1, UCK2, FCER1G, STING1, LOC100506941, CD48,
DOK5, PNP, LY96, FGR, DOK2, SLC20A1, TREM1, ACOT9, CD247, MIR4435-2HG, HTRA3, CORO1A, S100A12, CST7, TRAC, MRC1, CD1C, ITGA4, CLEC4A, CRIP1, SAMSN1, AKR1B10, KLRK1, TYROBP, COTL1,
HP, PRR9, CCR7, CLEC10A, CCL5, TNFRSF11B, SASH3, KRTAP4-9, SLAMF1, TNFRSF12A, CD3G, SULF1, KRTAP4-1, KRT85, S100A10, TRBC1, TMEM71, SELL, HCST, KRT71, CCN3, GLIPR2, IL6, FOS, ZFP36,
MVP, BIN2, ICAM1, FCN1, MYO1G, ZAP70, SOCS3, SLC2A14, TMSB10, TIMP1, SH3BGRL3, APOL1, IRF1, ETS1, CCR2, BIRC3, CD33, KRTAP9-4, ISG20, DDX21, S1PR3, COL6A6, GTF3C6, CD8A, C3AR1,
LILRB2, TNFSF8, NLRC3, UCP2, PPP1R18, COL4A1, SERPINE2, CCL2, CCL27, IL18RAP, RCSD1, LAPTM5, CD69, NCEH1, RELT, ICOS, SAMHD1, NRROS, NCF2, CCL19, TIGAR, IPCEF1, GPR171, FOSL1, TNFRSF6B,
JCHAIN, FCGR3B, PTPRCAP, SCO2, ALOX5AP, ERP27, JAML, OSMR, KRTAP4-6, DTX3L, VCAM1, SERPINE1, FCGR1BP, GPR65, NAMPT, ACKR3, NEURL2, TYMP, CD5, FCGR1CP, SH2B3, LOC100507507, KRTAP3-3, MIR155HG, CCL26,
KRT33B, PARP9, IRF8, KRT35, IFNAR2, IL7R, C1orf162, HCLS1, BASP1, CXCR4, KRTAP9-3, TUBB6, PTX3, GPR18, CD3D, KRT74, ODC1, PDPN, TCL1A, TCHH, RFX2, TAP1, ARHGAP45, UBD, IL2RA,
EPSTI1, VCAN, CCR5, SELPLG, GBP3, CDKN3, CH25H, MMP12, WARS1, UBE2L6, CYFIP2, CCL17, STEAP1, GMFG, CCR1, KRTAP2-2, RAB31, XCL1, PLAUR, CFP, CXCL9, ZNF593, LINC01215, KRTAP3-1, LOC100507286,
ARHGAP15, EMP3, SOCS2, ARPC1B, PLEK, MMP1, P2RY8, BATF3, FYB1, IL2RG, PANX1, KRTAP9-2, GNLY, KRT25, KLRB1, ICAM3, LCK, FERMT3, APOLD1, KRT27, LTB, KRTAP11-1, CTSL, RIPOR2, STAT1,
GZMA, FOSB, THEMIS2, TRGC2, KRTAP1-5, GPR183, IFI30, GBP1, CCL13, STEAP4, XCL2, SPOCK2, CCL18, RHOH, ACKR4, SLA, MIR22HG, PI15, ADAMTS1, LDHB, TRAJ17, IL10RA, LILRA6, PSMB10, ITGB2,
IL32, LOC654342, RASGRP1, VSIG4, NAPSB, CD1D, CXCL10, MCUB, LOC100509764, FPR1, CD52, KLRG1, CISH, FAM107B, PSME2, CA2, LCP1, ALOX15, TRABD2A, PTGER2, NDC80, FBN1, LAP3, TPPP3, TRAT1,
PRKCQ, ARHGAP9, CXCL11, CCL21, HEG1, THBS1, CD274, SNX10, KRTAP4-3, PROCR, MYADM, ISG15, ADGRE5, NNMT, CD27, VMP1, EVI2A, SDF2L1, KMO, SELP, CCR6, TNC, IKZF3, ITK, SKAP1,
MS4A6A, SLC2A3, PLEKHO1, PSMB9, C1QB, UAP1, IL2RB, CMA1, TNFAIP6, EOMES, UGDH, KRT16, FPR3, BDKRB2, PLAAT4, S100A3, TARP, GZMM, FCMR, PTPRC, KRTAP1-1, GFPT2, TBC1D10C, GALNT15, GZMB,
RAC2, RASSF2, ANXA1, G0S2, STAT4, IGSF6, MNDA, CD37, CYTIP, C17orf58, PSMB8, SRGN, IFI35, CD1B, FGL2, CD53, SLAMF8, HCK, PLAC8, SCGB2A1

Down-regulated or lower (255):
ZNF750, ALDH3B2, KRT77, IGF1, PSAPL1, FXYD6, ACSF2, DNM3OS, ACP6, MSMB, ATP1A2, ELMOD1, SHISA2, PGRMC2, NDRG4, CELSR2, LCN2, RNF43, POU2F3, FNBP1L, FABP7, GABRE, SCNN1B, LOC100507773, LIAS,
ZNRF3, ZNF273, ALDH5A1, APPL2, SCN4B, CDSN, MTERF2, H2AC6, LOC100506966, PCAT6, ADAM1A, LOC101927164, CLIC3, MIR570HG, AMY1A, ALOX15B, SFRP2, RNASE7, THRSP, ULK1, EN1, ACOT2, SLC46A2, ANKRA2, CDA,
CHMP4C, PIK3C2G, HLF, CRCT1, FAR2, DHCR7, FOXC1, TMPRSS11E, CYP4F22, SMIM10L2B, TOP6BL, CERS4, FAT2, ANKRD35, TM7SF2, APOD, VAV3, CYP1A1, HS3ST6, COCH, GNAI1, KLF5, ECRG4, PLA2G7, LOC100506718,
RERGL, ELOVL3, CLK1, ZBTB16, DKK2, CCL14, PM20D1, ACAD8, SUSD2, A2ML1, RAPGEF4, HSPA2, CYP39A1, OSR2, CYP3A5, PSAT1, ALDH1A1, LOC100506090, SYT17, LINC01305, PTPRZ1, SESN1, FOXQ1, MMP7, GSTT1,
XKR4, PPP1R13B, BCAR3, PDZK1, SPRR4, PCP4L1, PRSS8, ACER1, SGPP2, ZC3H12A, SLURP1, OGN, LOC101928837, LDAF1, CORIN, PLGLA, ACSBG1, PTGDS, COXFA4L2, ZNF514, NYNRIN, TUFT1, ELOVL4, MIR205HG, FADS1,
COXFA4L3, VANGL2, C11orf52, MOGAT1, LYSMD4, PPP1R13L, SYTL1, SOSTDC1, FCGBP, GRAMD1C, SERPINA12, SRD5A1, EVPL, SLC47A1, EPHX2, CHP2, LCE2B, DCT, C5orf46, OLFML3, TMEM255A, RNF39, HOXA9, LRP4, ZNF662,
SLC16A10, HOXA5, ZNF658, PLP1, ADGRL3, WIF1, PIK3R1, PLEKHH1, TRIM73, PHYHIP, GRHL1, DIRAS3, IRX3, DGAT2, HLA-DRB3, PNPLA3, CCDC146, WFDC12, ADGRF4, TMEM116, LOC100287497, RAPGEFL1, MAP4K3, ADH1B, GLT8D2,
PANK1, GATA3, UBE2QL1, BEX4, DNASE1L2, D2HGDH, DHCR24, OLFML2A, IRX5, CTNNBIP1, OR2A9P, H2BC21, MIR30C2, ATP6V1C2, TAPT1-AS1, VIPR1, DLX5, PHGDH, TMEM91, ENDOU, LRIG3, CCL20, ALOX12B, AHSA2P, PON3,
KLHDC8B, LOC284837, CKMT2-AS1, ABHD5, KRT15, KRT79, MUC15, CORO2B, ASPRV1, CCN5, LOC100507455, SOX9, MIR181A2HG, RGMB, LY6G6C, PDZD2, ZNF177, CARD18, MIR210HG, FAXDC2, LOC653602, CPA4, RASSF6, KRT80, FLG,
CYP4F8, EXPH5, IL37, SOX7, CYP2J2, ZBED5-AS1, CIDEA, CAMSAP3, EMX2, LCE1B, LORICRIN, NR3C2, BCL11A, TEDAR, SELENOP, EHF, PNLIPRP3, SCUBE2, AZGP1, PMAIP1, BCHE, LOC284023, EPHB6, RNF128, TMEM254,
LOC729732, TYRP1, HAO2, PRSS12, LINC01002
